Organism: Homo sapiens
Source: Harmonizome dataset LINCS L1000 CMAP Signatures of Differentially Expressed Genes for Small Molecules
Set type: small molecule perturbation
Association: gene-small molecule associations by differential expression of gene following small molecule perturbation
Measurement: gene expression by L1000 assay

Increased expression (60):
TMEM158 CRIM1 PYGL AREG CKLF SPOCK1 HACD2 PRSS3 PDE4B SMAD3 PPP1R1A DUSP4 AZGP1 PDP1 NLGN4X ADGRG2 GREM1 COL11A1 SERPINE2 PLK2 CCNA1 CFB ATP1B1 KRT23 S100A10
TIMP2 HBEGF SORBS1 LCN2 1060P11.3 AEBP1 CAV1 NRIP1 CYP3A5 RUNX1 EGR1 AOX1 FABP4 PRR7 FOSL1 CCN2 ANXA3 ETS2 NNMT VDAC1 OPN3 G0S2 EGR3 RND3 SOX9
APOD SLC20A1 NT5E CD99 OSBPL10 PFKFB3 MAFF PHLDA2 WWTR1 ASPH

Decreased expression (42):
- ID3 (inhibitor of DNA binding 3)
- CHST2 (carbohydrate sulfotransferase 2)
- DCPH1 (damage control phosphatase 1)
- ARMCX6 (armadillo repeat containing X-linked 6)
- GPER1 (G protein-coupled estrogen receptor 1)
- UGT2B17 (UDP glucuronosyltransferase family 2 member B17)
- CAPN1 (calpain 1)
- ENPP2 (ectonucleotide pyrophosphatase/phosphodiesterase 2)
- TBX3 (T-box transcription factor 3)
- MAL (mal, T cell differentiation protein (MAL blood group))
- PGGHG (protein-glucosylgalactosylhydroxylysine glucosidase)
- HEY1 (hes related family bHLH transcription factor with YRPW motif 1)
- SFTPD (surfactant protein D)
- TMT1A (thiol methyltransferase 1A)
- CDC42 (cell division cycle 42)
- HEBP1 (heme binding protein 1)
- IFIT1 (interferon induced protein with tetratricopeptide repeats 1)
- PFN2 (profilin 2)
- DMBT1 (deleted in malignant brain tumors 1)
- LAMP3 (lysosome associated membrane protein 3)
- ARMCX3 (armadillo repeat containing X-linked 3)
- ITM2A (integral membrane protein 2A)
- PLPP3 (phospholipid phosphatase 3)
- SFTPB (surfactant protein B)
- SFTPC (surfactant protein C)
- CA12 (carbonic anhydrase 12)
- MAFB (MAF bZIP transcription factor B)
- FGFR2 (fibroblast growth factor receptor 2)
- GNAS (GNAS complex locus)
- FGFR3 (fibroblast growth factor receptor 3)
- GSTA4 (glutathione S-transferase alpha 4)
- POU2AF1 (POU class 2 homeobox associating factor 1)
- CADM1 (cell adhesion molecule 1)
- TCIM (transcriptional and immune response regulator)
- TSC22D3 (TSC22 domain family member 3)
- ATF5 (activating transcription factor 5)
- CKB (creatine kinase B)
- SFTPA2 (surfactant protein A2)
- SPEN (spen family transcriptional repressor)
- CHGB (chromogranin B)
- PEG3 (paternally expressed 3)
- CXCL13 (C-X-C motif chemokine ligand 13)

Set: BRD-K76694128_DCC-2036_MCF7_24_h_0.04_um
